Organism: Mus musculus (genes given as human orthologs)
Source: ChEA3 benchmark signatures
Content: genes that go down after a single transcription factor is knocked out, knocked down or overexpressed (GEO study)

Genes (209):
ACY3, ALKBH2, ANO10, APBB2, ARHGAP5, ARL10, ATP13A3, ATP2B4, B3GALT1, BBS7, BDH1, BSCL2, BTLA, CAMK2B, CAMK4, CAPN1, CAPSL, CASD1, CCDC90B, CCND1, CCR2, CCR5, CD244, CD38, CD55,
CD84, CDH17, CELSR1, CETN3, CKB, CLYBL, CMPK1, CNRIP1, COLEC12, CPXCR1, CRIM1, CSGALNACT2, CTH, CTNND1, CYP7B1, CYYR1, DEPDC7, DGKE, DHX40, DLEU2, DNTT, DST, DYRK4, EGR1, ELOVL4,
EPHA5, EPS8, ETHE1, FILIP1, FN1, FRMD6, FZD6, GABRA3, GALC, GAREM1, GDPD1, GIMAP4, GJA1, GMCL2, GNPDA2, GPR34, GPR65, GPT2, GRIA2, GSTM1, GULP1, H2BP2, HACD1, HGFAC, HLX,
HMGN3, HOXB8, HS3ST2, IFI30, IFNGR1, IFT70B, IGF1, IGSF9, IL27RA, INSL6, KIF3A, LDLRAD3, LHFPL1, LHX2, LIN28B, LIX1L, LPL, LRPAP1, LRRC8D, LYPLAL1, MAGED1, MAP7, MARCKS, MCTS1, MEGF10,
MGAT4A, MIR466, MIR9-2, MRC1, MT1A, MT2A, MVP, MYH10, N4BP2, NCS1, NMRK1, NSG2, NT5C2, NT5C3B, NT5E, OCIAD1, OLIG3, OSBPL8, OSR2, P2RX7, P2RY12, P2RY13, PCDH11X, PCGF6, PCTP,
PDCD4, PDK3, PLA2G2F, PLA2G4A, PLA2G7, PLSCR2, PPARGC1A, PRICKLE3, PRKAR2A, PRKCQ, PYGM, RABGAP1L, RAET1E, RAG1, RAG2, RBP2, RNF125, RPL39L, RPS4XP3, RPS6KA6, RTN1, RYR2, S1PR1, SAMD9L, SATB2,
SCEL, SCRN2, SELENOP, SEMA4B, SEMA5A, SEPTIN10, SLAMF7, SLAMF9, SLC15A3, SLC25A13, SLC6A9, SLC75A1, SNORA74A, SNORD15A, SNORD22, SNORD68, SNORD73B, SNX10, SPRY4, ST6GALNAC2, STOX2, SULT1D1P, SYTL2, TAC4, TASOR,
TBC1D19, TCF7L1, TLE5, TLR6, TLR7, TMEM255A, TMEM47, TMEM98, TMLHE, TMSB10, TNFRSF19, TPCN1, TRAPPC2, TRIB3, TRIM13, TRIM25, TRIM32, TSPAN15, TSPAN3, TSPAN8, TUBA1A, TXNDC17, UACA, UBTD2, UCHL1,
USP11, USP51, XK, ZBTB10, ZCWPW1, ZFPM2, ZFYVE9, ZMPSTE24, ZNF318

Experiment: JUN KO MOUSE GSE27028 CREEDSID GENE 1516 DOWN
